Gene set: BRD-K65404805_-666_HT29_6.0_h_10.0_um
Species: Homo sapiens
Database: Harmonizome dataset LINCS L1000 CMAP Signatures of Differentially Expressed Genes for Small Molecules
Set type: small molecule perturbation
Association: gene-small molecule associations by differential expression of gene following small molecule perturbation
Measurement: gene expression by L1000 assay

Increased expression (29):
ABCC3, AGR2, AKR1C3, ANXA1, ARHGAP29, BLVRA, CD302, CDH1, CHRDL1, DEGS1, EEF1A2, ETV5, FADS1, GDF15, GPC3, HMGCS1, INSIG1, IRS2, LEF1, LYZ, MLLT11, SERPINF1, SFTPA2, SYBU, TFF3,
TMEM100, TNNT1, TSPAN4, TSPAN8

Decreased expression (6):
- CDK7 (cyclin dependent kinase 7)
- CHI3L1 (chitinase 3 like 1)
- FOSL1 (FOS like 1, AP-1 transcription factor subunit)
- MAN2A1 (mannosidase alpha class 2A member 1)
- MAP7 (microtubule associated protein 7)
- SENP6 (SUMO specific peptidase 6)
